CASP4
Homo sapiens, Harmonizome dataset LINCS L1000 CMAP CRISPR Knockout Consensus Signatures

caspase 4, apoptosis-related cysteine peptidase. This gene encodes a protein that is a member of the cysteine-aspartic acid protease (caspase) family. Sequential activation of caspases plays a central role in the execution-phase of cell apoptosis. Caspases exist as inactive proenzymes composed of a prodomain and a large and small protease subunit. Activation of caspases requires proteolytic processing at conserved internal aspartic residues to generate a heterodimeric enzyme consisting of the large and small subunits. This caspase is able to cleave and activate its own precursor protein, as well as caspase 1 precursor. When overexpressed, this gene induces cell apoptosis. Alternative splicing results in transcript variants encoding distinct isoforms. [provided by RefSeq, Jul 2008] (NCBI Entrez Gene Database, 837)

Link: https://ncbi.nlm.nih.gov/gene/837
Set type: gene perturbation
Association: gene-gene associations by differential expression of gene A following perturbation of gene B
Measurement: gene expression by L1000 assay

Increased expression (249):
PAN2, XPO7, SPARC, CSGALNACT1, C7, GSTA1, PLP1, PLN, WASHC4, CDH1, PTPRZ1, FBXO11, S100P, GRB14, SORL1, ADIRF, CETN2, NR2F2, SHCBP1, BANK1, TFDP1, SCNN1A, PPP3CA, TCN1, F2RL1,
KIF23, MDFIC, BCHE, KRT13, AMZ2, ID3, SLC6A8, IVNS1ABP, CEP15, FERMT1, HBB, CXCL12, RPS4Y1, ACOT7, KCNJ15, CYTIP, CCNA2, TCF21, TFF1, RARRES2, KIF20A, HSPD1, FZD6, NGRN, SEPHS1,
PRKD3, DMAC2L, ARL3, PBK, SELENBP1, GATD3, ITM2C, IFI16, PTGES3, BHMT, DNAJB4, LPAR6, CYP4F3, DCK, SPINK1, ALDOC, PDE4B, SARAF, EIF5, L1TD1, DCTN4, DIAPH2, HLA-DPA1, ALOX5, ANKS1B,
RALB, PRIM1, DCXR, ERAP2, VCAM1, GSTA4, MARCKS, PKIA, GET1, KIF18A, EAPP, DAXX, SLC3A1, TAF12, PIGP, SPC25, TCEAL2, CCN2, TSPAN7, PRKACB, RCN2, CANX, TAF9B, FBXO5, NPTX2,
XRCC5, CCR2, PARPBP, DAZAP2, YEATS4, HNRNPH3, PDE8A, S100A10, SDC1, NPY1R, CAV1, ESD, TMEM14A, UBE2E3, PON2, ADD3, DONSON, FBXO21, CAV2, CLDND1, PIK3CD, EXOC5, CYP2A6, MATR3, GZMK,
PSCA, HLA-DRA, ID1, PRDX2, THBD, RIDA, BPHL, COL14A1, EDNRB, ACAT1, CSE1L, HSBP1, ARG1, DKK3, NTS, NLGN4X, ARG2, E2F8, TCIM, BAALC, CENPN, COMMD10, SLC25A5, ADGRG2, AQP3,
ERLIN2, DLGAP5, USO1, NHERF1, HSP90AA1, NKG7, MOCS2, CKAP2, NUDT21, NUDT9, RPA3, CEACAM6, THAP9-AS1, SLC4A1, TMEM255A, LRRC17, AHSP, REEP5, COQ2, ATP5MC2, PTGER2, PDZK1, MRPL42, DEPDC1, IMPDH2,
ETNPPL, CYP4B1, GNPTAB, CPE, GDI2, MECOM, FANCI, AGTR1, ADI1, LIPT1, VRK1, HNRNPA3, NFATC3, MBNL1, ST3GAL6, MRPL17, PAICS, ZFPM2, ALDOB, NEBL, ATRAID, CRISPLD2, HMMR, ADAT1, EMP2,
NFYB, HSP90B1, GIPC2, HSPA8, PPARG, SKP1, VCAN, ALDH5A1, WDHD1, NCAPG, CCDC198, JPT1, FRZB, SLC39A6, TXNDC9, RAD51AP1, RGS5, CSGALNACT2, MRPS18B, COPS7A, ERG, TBL1XR1, SLC22A4, ATP5F1B, SMC2,
UNC119B, LTA4H, PRKCA, VPS35, HSPH1, MKI67, TRAM1, GLB1, NUP37, NETO2, LY6D, F8, TMT1A, GPR171, PTK2, OLFM1, CEBPD, LAGE3, AKAP11, SNRNP25, LANCL1, ARL6IP1, LRP4, POU4F1

Decreased expression (249):
SPRED2, CHI3L1, SOX9, SCGB1D2, CHAC1, MAP7, SCGB2A1, STXBP2, PERP, STC2, HMGCS1, PMP22, BIK, DSP, GAL, CHI3L2, AGAP1, SLC5A6, SPRY1, STAT3, AZGP1, SSBP2, ZNF91, VTCN1, ADAMTS1,
SCGB2A2, PLPP3, KRT7, CD84, LTF, DNAJA3, EMP1, SH3GLB2, GABRP, HMOX1, FTH1, KRT23, PLIN3, PDGFRA, TXLNA, DYNLL1, POLR2D, CITED1, SPINK2, DNAJB2, HDAC9, SLC1A3, SPRY4, CFB, NEAT1,
TMEM259, CALR, KRAS, TPSAB1, KANK1, MMP7, SLC26A2, PLPP2, HSPA1A, BSG, SCAMP4, AMDHD2, PTGS2, FAIM, GSDME, IGFBP6, ARID4A, WDR7, TYMP, BEX4, BCL2L1, DLK1, TNFAIP3, GNAS, LYN,
TCEAL9, CTNS, PLAAT3, CCDC86, SPON2, LCN2, MBL2, OXTR, TM4SF1, GARS1, CDC34, COLEC12, KRT19, XAB2, HLA-B, RNF19B, C3, PPL, MKNK1, MXRA5, MVP, PROM1, IER5, KLK5, ACTN1,
FN1, KLHL24, JUND, MYB, PRKCSH, JUNB, COL9A2, APOC2, HEBP2, RNASE1, IL17RB, KRT14, APOD, VAV3, GNA11, GEM, GADD45A, SLC4A2, COG7, ZIC1, CLDN4, TCTA, FADS3, TPST2, BRD4,
CHKA, PDLIM4, DDAH1, MLPH, CPSF4, SLC2A6, TIMP3, ARHGEF18, SERPINF1, LPAR1, SERPINA3, DEPP1, SPRY2, SEPHS2, PRKAR2B, ATP6V0A1, CHST2, SNAI2, SLC39A4, ENC1, FSD1, ASRGL1, ACTN4, DLGAP4, PRSS8,
TRPS1, IFI6, IL32, PLA2G2A, DUSP5, KCND3, PXDC1, FCGBP, SLC38A1, ANKRD10, EMP3, VPS37B, ACSL3, DDA1, RND3, ASNS, SFN, EFHD1, CLTB, TIMM22, AMIGO2, SMYD3, TOM1, ADM, EPHX1,
PNPLA6, H1-2, SAT1, KCNJ2, PTK2B, VASP, PKN1, DCN, EML3, ALDH3A2, CTSK, ANAPC2, GRAMD4, EMX2, PSG5, ABCF3, TXNRD1, PEG3, RGS16, NID2, PLXND1, SQSTM1, MAB21L1, HLA-A, SPINT1,
LGR5, EFNB2, MYC, TNFAIP8, COL6A3, IPO13, MAP2K2, ITGA2B, SORT1, PDLIM7, PAX6, COPE, SLC48A1, CIDEC, DRAP1, TIMP1, RAB8A, KCTD13, HLA-C, HMGA1, CD7, RTN2, MAOB, TMEM158, XIC,
H2BC12, LSR, CDC42EP1, SLC17A5, CEBPG, CNOT3, SERPINB5, FJX1, KLF9, MRPS30, EIF5A, LHFPL2, CLDN3, CENPT, KMT5B, RUNX1, R3HDM4, SLC7A11, HGS, NT5E, ETHE1, CXCL10, TSPO, MRPL2
